CPC006 HCC515 6H-BRD-K71726959-122.55
Homo sapiens, Enrichr library LINCS L1000 Chem Pert

Set type: genes differentially expressed after treatment with a drug or compound
Resource: https://clue.io/

Up-regulated or higher (36):
- ABI2 (abl interactor 2)
- ADH5 (alcohol dehydrogenase 5 (class III), chi polypeptide)
- ALG12 (ALG12 alpha-1,6-mannosyltransferase)
- APMAP (adipocyte plasma membrane associated protein)
- APOOL (apolipoprotein O like)
- ARHGAP11A (Rho GTPase activating protein 11A)
- ARL4C (ARF like GTPase 4C)
- ASMT (acetylserotonin O-methyltransferase)
- ASS1 (argininosuccinate synthase 1)
- ATP6V0E1 (ATPase H+ transporting V0 subunit e1)
- BAZ2A (bromodomain adjacent to zinc finger domain 2A)
- BTBD7 (BTB domain containing 7)
- CFAP68 (cilia and flagella associated protein 68)
- COLGALT2 (collagen beta(1-O)galactosyltransferase 2)
- DHRS12 (dehydrogenase/reductase 12)
- DOCK6 (dedicator of cytokinesis 6)
- EHMT1 (euchromatic histone lysine methyltransferase 1)
- FAM120A (family with sequence similarity 120 member A)
- HNRNPA3 (heterogeneous nuclear ribonucleoprotein A3)
- HUNK (hormonally up-regulated Neu-associated kinase)
- INTS9 (integrator complex subunit 9)
- ITGB4 (integrin subunit beta 4)
- KBTBD11 (kelch repeat and BTB domain containing 11)
- LGALS8 (galectin 8)
- MIR9-1HG (MIR9-1 host gene)
- PCLAF (PCNA clamp associated factor)
- PGAM1 (phosphoglycerate mutase 1)
- PIGF (phosphatidylinositol glycan anchor biosynthesis class F)
- PWP1 (PWP1 homolog, endonuclein)
- SCRN1 (secernin 1)
- SMARCA4 (SWI/SNF related BAF chromatin remodeling complex subunit ATPase 4)
- TCF12 (transcription factor 12)
- ZNF821 (zinc finger protein 821)
- ZSWIM1 (zinc finger SWIM-type containing 1)
- ZWILCH (zwilch kinetochore protein)
- ZWINT (ZW10 interacting kinetochore protein)

Down-regulated or lower (26):
SMYD3, EGFR, ZNF669, HDLBP, PKLR, BTN3A1, ALDOA, CLEC16A, GPATCH3, SLC19A4P, CYP3A43, ART1, PPIC, AKT3, PPID, GTF2E2, ATP8B4, KXD1, C3, RFC2, DAXX, ERBB3, PSME2, OXCT1, OLFML2B,
CLEC1B
